LJP006 SKBR3 3H-alvocidib-0.37
Homo sapiens, Enrichr library LINCS L1000 Chem Pert

Set type: genes differentially expressed after treatment with a drug or compound
Resource: https://clue.io/

Up-regulated or higher (57):
A2M, ACKR3, AKR1C1, AKR1C2, ALDH1A3, ALDH5A1, ANXA5, APLP1, ASPH, BEX3, BLNK, BPHL, BSG, CA2, CHRDL1, COL9A3, EGR1, EIF5A, ENO1, FABP4, FOSB, GPRC5B, GPX1, HLA-DQA1, HMGCS2,
IFITM1, IFITM3, IGF1, ISG15, ITM2C, L1CAM, LOXL2, LTB, MAOA, MBP, MGLL, MYLK, MYO1B, PCK1, PRKACB, RETREG1, RNF130, SEPTIN10, SKAP2, SLC6A8, SULT1C2, SYNM, THBS2, TIMP3, TPM2,
TRAF5, TUBB2A, UCHL1, UGP2, UGT2B15, VNN1, VWA5A

Down-regulated or lower (86):
WEE1, JMJD6, ARID4B, RAP2B, NET1, SLC6A14, AURKA, RPP38, TSPYL5, CANT1, MKNK2, MCL1, RPL27A, SLPI, PRKCH, ADO, IER3, TIPARP, ARHGEF3, SQLE, EIF5A, SMAD7, MYC, DNAJB1, RBM15,
ATP6V0E1, CCNF, AUTS2, ENC1, RPS11, PLK2, DDIT4, TXLNA, MSMO1, SRGN, DKK1, KLK7, CDC42EP4, FASTKD5, SOX9, ZFP36L2, SLC61A1, BLCAP, CCN3, RANBP6, CYP1B1, ID1, MAT2A, CDKN1B, BASP1,
HES1, MARCKSL1, CDCA4, NFKBIA, BAMBI, KRT7, AHR, MED17, RPL38, IER5, ID2, TOB2, IDI1, SLC30A1, KRT23, S100A9, TUBB6, VEGFA, SPOCK2, TACSTD2, CDC25A, NXT1, PROS1, HERPUD1, HMGCS1,
KCTD12, WIPF2, NUP62, WDR43, TIMM9, LDLR, RNF139, TM4SF1, GATA2, ZNF22, PRKCA
